Set: Clonidine (hydrochloride)_HOP62
Species: Homo sapiens
Database: Harmonizome dataset Tahoe Therapeutics Tahoe 100M Perturbation Atlas
Description: Clonidine (hydrochloride) perturbation in HOP62 cell line (Tahoe Therapeutics)
Set type: drug perturbation
Association: gene-drug perturbation associations by differential expression of gene following drug perturbation
Measurement: gene expression by RNA-seq

Increased expression (100):
PLOD2, MYH9, HSP90AB1, HSP90AA1, MT2A, PLEC, MAP4K4, PABPC1, COL6A3, MSN, COL5A1, MAP1B, UACA, HSP90B1, MYO10, CALM1, HNRNPA2B1, SEPTIN9, AKAP12, ASPH, DST, NUCKS1, COL6A2, TMSB10, TRIO,
NALF1, TPI1, HIVEP2, AHNAK, TPM3, TOP2A, SIPA1L1, EIF1, NAV1, ANGPTL4, KTN1, PDIA3, MT1X, LAMC1, HSPD1, SPOCK1, HSPA8, ACTN1, ENO1, PPP1R15A, CD44, SPTBN1, SLC2A3, MPRIP, YWHAZ,
STC1, KPNA4, PRSS23, LAMB3, RRM2, TIMP1, CLIC4, PLAUR, PITPNC1, WWOX, ITGB1, HNRNPA1, ANKRD11, TNS1, PDIA6, COL7A1, MCL1, PTPRM, CENPF, SPTAN1, G0S2, CAPRIN2, GBE1, SYNE2, KCNMA1,
DSPP, CTNNA1, MACF1, BNIP3L, SFPQ, NAP1L1, AFF3, NFE2L1, NFKB1, RPL3, HILPDA, ATP2B4, WNK1, FOSB, HNRNPU, SET, ZSWIM6, EGFR, LMNA, FAM13A, JUN, RPS6, B2M, NCOR2, FAT1

Decreased expression (100):
GAPDH, FN1, VIM, IGF2, SERPINE1, FNDC3B, CDH13, CDCP1, COL6A1, ANKRD28, LOX, SBF2, PDE10A, POLR2A, OSMR, SDK1, GLIS3, NDRG1, APOLD1, COL1A1, CD109, TAS2R14, TENM2, IGFBP3, NGLY1,
SCD, ANKRD12, RPS24, ZBTB20, RPLP1, HMGA2, TMEM165, GOLGA4, FBXL2, BIRC6, BTG1, SEC31A, APBB2, LCORL, TGFBI, ANTXR2, SLC6A6, KLF7, RPL38, ADARB1, ANXA2, ZMYND8, RPS16, AP3B1, SEC22A,
IGF1R, FMN1, NDUFV2, FTH1, RPL35A, LRCH3, TNNC1, IGFBP4, MYL12A, WDR45B, TRPC4AP, SGO2, CLMP, HSPA5, EYA1, ALDH1A3, TMEM263, TPT1, RNF149, CBFA2T2, PNISR, P4HA2, UBE2D2, ELL2, SREBF2,
AFF4, RPL39, TENT4A, PPP1R13L, ACTG1, ITCH, SLC25A36, BRAF, ANKUB1, NECTIN2, PCNX4, FOXJ3, CEP350, POM121, BHLHE40, KDM2A, ENOSF1, SCLT1, OGA, FNIP1, TAOK1, ANKIB1, DCAF10, PTGS2, SERINC2
